Set: AZD-7648_PANC-1
Species: Homo sapiens
Database: Harmonizome dataset Tahoe Therapeutics Tahoe 100M Perturbation Atlas
Description: AZD-7648 perturbation in PANC-1 cell line (Tahoe Therapeutics)
Set type: drug perturbation
Association: gene-drug perturbation associations by differential expression of gene following drug perturbation
Measurement: gene expression by RNA-seq

Increased expression (100):
- AKAP12 (A-kinase anchoring protein 12)
- RPS3 (ribosomal protein S3)
- MT2A (metallothionein 2A)
- HSP90AB1 (heat shock protein 90 alpha family class B member 1)
- HNRNPA2B1 (heterogeneous nuclear ribonucleoprotein A2/B1)
- VCL (vinculin)
- HSP90AA1 (heat shock protein 90 alpha family class A member 1)
- EIF4G2 (eukaryotic translation initiation factor 4 gamma 2)
- VIM (vimentin)
- KCNMA1 (potassium calcium-activated channel subfamily M alpha 1)
- CENPF (centromere protein F)
- UACA (uveal autoantigen with coiled-coil domains and ankyrin repeats)
- PTMA (prothymosin alpha)
- DST (dystonin)
- RPS12 (ribosomal protein S12)
- NPM1 (nucleophosmin 1)
- TMSB10 (thymosin beta 10)
- ITGA2 (integrin subunit alpha 2)
- EIF3A (eukaryotic translation initiation factor 3 subunit A)
- LOC102724023 (glutamine amidotransferase class 1 domain containing 3B)
- SERPINE1 (serpin family E member 1)
- RPS8 (ribosomal protein S8)
- YBX1 (Y-box binding protein 1)
- MKI67 (marker of proliferation Ki-67)
- ZFP36 (ZFP36 zinc finger CCCH-type)
- TRIO (trio Rho guanine nucleotide exchange factor)
- RPL35A (ribosomal protein L35a)
- RPL37A (ribosomal protein L37a)
- RACK1 (receptor for activated C kinase 1)
- GARS1 (glycyl-tRNA synthetase 1)
- HNRNPU (heterogeneous nuclear ribonucleoprotein U)
- SFTPA2 (surfactant protein A2)
- RPL12 (ribosomal protein L12)
- RPL26 (ribosomal protein L26)
- NAP1L1 (nucleosome assembly protein 1 like 1)
- MACF1 (microtubule actin crosslinking factor 1)
- HSPA8 (heat shock protein family A (Hsp70) member 8)
- RPS6 (ribosomal protein S6)
- THSD4 (thrombospondin type 1 domain containing 4)
- ZNF780B (zinc finger protein 780B)
- SLC35F3 (solute carrier family 35 member F3)
- AHNAK (AHNAK nucleoprotein)
- RPS17 (ribosomal protein S17)
- DNAJC5 (DnaJ heat shock protein family (Hsp40) member C5)
- SRRM2 (serine/arginine repetitive matrix 2)
- RPLP2 (ribosomal protein lateral stalk subunit P2)
- RPS4X (ribosomal protein S4 X-linked)
- HSPD1 (heat shock protein family D (Hsp60) member 1)
- TAPBP (TAP binding protein)
- ANGPTL4 (angiopoietin like 4)
- EIF5B (eukaryotic translation initiation factor 5B)
- EIF2AK1 (eukaryotic translation initiation factor 2 alpha kinase 1)
- ASPH (aspartate beta-hydroxylase)
- CBX3 (chromobox 3)
- SAMD4B (sterile alpha motif domain containing 4B)
- RPL36 (ribosomal protein L36)
- EPRS1 (glutamyl-prolyl-tRNA synthetase 1)
- APLP2 (amyloid beta precursor like protein 2)
- KTN1 (kinectin 1)
- PITPNC1 (phosphatidylinositol transfer protein cytoplasmic 1)
- ARL6IP1 (ARL6 interacting reticulophagy regulator 1)
- RSL1D1 (ribosomal L1 domain containing 1)
- PFN1 (profilin 1)
- RPS2 (ribosomal protein S2)
- CCDC88A (coiled-coil and HOOK domain protein 88A)
- MYH9 (myosin heavy chain 9)
- CAVIN1 (caveolae associated protein 1)
- LDHA (lactate dehydrogenase A)
- TRIP12 (thyroid hormone receptor interactor 12)
- ANKRD11 (ankyrin repeat domain 11)
- CALM2 (calmodulin 2)
- ACTG1 (actin gamma 1)
- EIF4G1 (eukaryotic translation initiation factor 4 gamma 1)
- RPL30 (ribosomal protein L30)
- CALM1 (calmodulin 1)
- PRRC2C (proline rich coiled-coil 2C)
- PRPF40A (pre-mRNA processing factor 40A)
- SPTBN1 (spectrin beta, non-erythrocytic 1)
- PTK2 (protein tyrosine kinase 2)
- GOLGB1 (golgin B1)
- RPL19 (ribosomal protein L19)
- RDX (radixin)
- MTHFD2 (methylenetetrahydrofolate dehydrogenase (NADP+ dependent) 2, methenyltetrahydrofolate cyclohydrolase)
- EHBP1 (EH domain binding protein 1)
- IMMP2L (inner mitochondrial membrane peptidase subunit 2)
- ANXA2 (annexin A2)
- PPP3CA (protein phosphatase 3 catalytic subunit alpha)
- DSTN (destrin, actin depolymerizing factor)
- RPL37 (ribosomal protein L37)
- RPL18 (ribosomal protein L18)
- PA2G4 (proliferation-associated 2G4)
- RPL11 (ribosomal protein L11)
- SH3KBP1 (SH3 domain containing kinase binding protein 1)
- GALNT1 (polypeptide N-acetylgalactosaminyltransferase 1)
- SOX9 (SRY-box transcription factor 9)
- PABPC1 (poly(A) binding protein cytoplasmic 1)
- EEF1G (eukaryotic translation elongation factor 1 gamma)
- SET (SET nuclear proto-oncogene)
- SEPTIN7 (septin 7)
- LOC112694756 (uncharaterized LOC112694756)

Decreased expression (100):
- RPS16 (ribosomal protein S16)
- HSP90B1 (heat shock protein 90 beta family member 1)
- UBC (ubiquitin C)
- HSPA5 (heat shock protein family A (Hsp70) member 5)
- P4HB (prolyl 4-hydroxylase subunit beta)
- GAPDH (glyceraldehyde-3-phosphate dehydrogenase)
- SUPT5H (SPT5 homolog, DSIF elongation factor subunit)
- ZCCHC7 (zinc finger CCHC-type containing 7)
- IGF2BP3 (insulin like growth factor 2 mRNA binding protein 3)
- ERO1A (endoplasmic reticulum oxidoreductase 1 alpha)
- MCL1 (MCL1 apoptosis regulator, BCL2 family member)
- CDK19 (cyclin dependent kinase 19)
- HM13 (histocompatibility minor 13)
- USP34 (ubiquitin specific peptidase 34)
- TMEM123 (transmembrane protein 123)
- FOXO3 (forkhead box O3)
- CTSD (cathepsin D)
- GCNT2 (glucosaminyl (N-acetyl) transferase 2 (I blood group))
- ZNF292 (zinc finger protein 292)
- BIRC6 (baculoviral IAP repeat containing 6)
- ZNF207 (zinc finger protein 207)
- OGA (O-GlcNAcase)
- POLR2A (RNA polymerase II subunit A)
- CALR (calreticulin)
- SNX14 (sorting nexin 14)
- FTL (ferritin light chain)
- ADAM17 (ADAM metallopeptidase domain 17)
- TXNRD1 (thioredoxin reductase 1)
- YAP1 (Yes1 associated transcriptional regulator)
- ACBD3 (acyl-CoA binding domain containing 3)
- KDM2A (lysine demethylase 2A)
- RPS24 (ribosomal protein S24)
- STAT3 (signal transducer and activator of transcription 3)
- CNNM2 (cyclin and CBS domain divalent metal cation transport mediator 2)
- HSPG2 (heparan sulfate proteoglycan 2)
- TMEM41B (transmembrane protein 41B)
- RTN4 (reticulon 4)
- ARHGEF12 (Rho guanine nucleotide exchange factor 12)
- PIK3C2A (phosphatidylinositol-4-phosphate 3-kinase catalytic subunit type 2 alpha)
- JMJD1C (jumonji domain containing 1C)
- RPL36A (ribosomal protein L36a)
- PTEN (phosphatase and tensin homolog)
- SPAG9 (sperm associated antigen 9)
- SUCO (SUN domain containing ossification factor)
- MON2 (MON2 regulator of endosome-to-Golgi trafficking)
- TAF1D (TATA-box binding protein associated factor, RNA polymerase I subunit D)
- WDR45B (WD repeat domain 45B)
- MARK3 (microtubule affinity regulating kinase 3)
- MARF1 (meiosis regulator and mRNA stability factor 1)
- KDM3A (lysine demethylase 3A)
- COPA (coat protein complex I subunit alpha)
- SEC24A (SEC24 homolog A, COPII component)
- NUP58 (nucleoporin 58)
- SEC31A (SEC31 homolog A, COPII component)
- PHLDA1 (pleckstrin homology like domain family A member 1)
- SIPA1L3 (signal induced proliferation associated 1 like 3)
- SEPTIN2 (septin 2)
- TBC1D23 (TBC1 domain family member 23)
- ZFAND3 (zinc finger AN1-type containing 3)
- PDIA3 (protein disulfide isomerase family A member 3)
- RPL39 (ribosomal protein L39)
- ELF2 (E74 like ETS transcription factor 2)
- COG5 (component of oligomeric golgi complex 5)
- RHEB (Ras homolog, mTORC1 binding)
- P4HA1 (prolyl 4-hydroxylase subunit alpha 1)
- EEPD1 (endonuclease/exonuclease/phosphatase family domain containing 1)
- IBTK (inhibitor of Bruton tyrosine kinase)
- NUP153 (nucleoporin 153)
- SRP54 (signal recognition particle 54)
- RERE (arginine-glutamic acid dipeptide repeats)
- AGAP1 (ArfGAP with GTPase domain, ankyrin repeat and PH domain 1)
- SMG1 (SMG1 nonsense mediated mRNA decay associated PI3K related kinase)
- NUP160 (nucleoporin 160)
- WSB1 (WD repeat and SOCS box containing 1)
- UAP1 (UDP-N-acetylglucosamine pyrophosphorylase 1)
- TFG (trafficking from ER to golgi regulator)
- KDELR2 (KDEL endoplasmic reticulum protein retention receptor 2)
- RAB5A (RAB5A, member RAS oncogene family)
- GFPT1 (glutamine--fructose-6-phosphate transaminase 1)
- GOSR1 (golgi SNAP receptor complex member 1)
- CTNND1 (catenin delta 1)
- SMAD3 (SMAD family member 3)
- SPRED2 (sprouty related EVH1 domain containing 2)
- ARF4 (ARF GTPase 4)
- FOXK2 (forkhead box K2)
- MED13 (mediator complex subunit 13)
- BLTP2 (bridge-like lipid transfer protein family member 2)
- EFNA5 (ephrin A5)
- BLZF1 (basic leucine zipper nuclear factor 1)
- AFAP1 (actin filament associated protein 1)
- RPLP1 (ribosomal protein lateral stalk subunit P1)
- FOXJ3 (forkhead box J3)
- SPG11 (SPG11 vesicle trafficking associated, spatacsin)
- AVL9 (AVL9 cell migration associated)
- CALU (calumenin)
- TSC22D2 (TSC22 domain family member 2)
- NBAS (NBAS subunit of NRZ tethering complex)
- PICALM (phosphatidylinositol binding clathrin assembly protein)
- TMEM39A (transmembrane protein 39A)
- PAN3 (poly(A) specific ribonuclease subunit PAN3)
